Gene list: CPC018 HEPG2 6H-auraptene-10.0
Species: Homo sapiens
Database: Enrichr library LINCS L1000 Chem Pert
Set type: genes differentially expressed after treatment with a drug or compound
Resource: https://clue.io/

Up-regulated or higher (32):
- ADAMTS2 (ADAM metallopeptidase with thrombospondin type 1 motif 2)
- ALDH18A1 (aldehyde dehydrogenase 18 family member A1)
- AMBN (ameloblastin)
- ATAD2 (ATPase family AAA domain containing 2)
- ATP5PO (ATP synthase peripheral stalk subunit OSCP)
- BAZ2A (bromodomain adjacent to zinc finger domain 2A)
- BMP15 (bone morphogenetic protein 15)
- BMP2K (BMP2 inducible kinase)
- BRD4 (bromodomain containing 4)
- CEP83 (centrosomal protein 83)
- CHRD (chordin)
- CIB2 (calcium and integrin binding family member 2)
- CPS1 (carbamoyl-phosphate synthase 1)
- DIAPH1 (diaphanous related formin 1)
- DOK4 (docking protein 4)
- DR1 (down-regulator of transcription 1)
- DZIP1 (DAZ interacting zinc finger protein 1)
- FANCI (FA complementation group I)
- FBXW10B (F-box and WD repeat domain containing 10B)
- FH (fumarate hydratase)
- FKBP14 (FKBP prolyl isomerase 14)
- GABRA4 (gamma-aminobutyric acid type A receptor subunit alpha4)
- GRM4 (glutamate metabotropic receptor 4)
- HYOU1 (hypoxia up-regulated 1)
- IGFBP2 (insulin like growth factor binding protein 2)
- MAN2B1 (mannosidase alpha class 2B member 1)
- NAXD (NAD(P)HX dehydratase)
- PPP1R17 (protein phosphatase 1 regulatory subunit 17)
- RNH1 (ribonuclease/angiogenin inhibitor 1)
- RNPS1 (RNA binding protein with serine rich domain 1)
- SPAG4 (sperm associated antigen 4)
- STX1A (syntaxin 1A)

Down-regulated or lower (80):
- ACAA2 (acetyl-CoA acyltransferase 2)
- ADAM17 (ADAM metallopeptidase domain 17)
- AP2S1 (adaptor related protein complex 2 subunit sigma 1)
- ARFGAP1 (ARF GTPase activating protein 1)
- ARHGAP19 (Rho GTPase activating protein 19)
- ARHGAP22 (Rho GTPase activating protein 22)
- ATP5F1D (ATP synthase F1 subunit delta)
- ATP6V0C (ATPase H+ transporting V0 subunit c)
- ATP6V0E1 (ATPase H+ transporting V0 subunit e1)
- BICD1 (BICD cargo adaptor 1)
- BMP10 (bone morphogenetic protein 10)
- CA4 (carbonic anhydrase 4)
- CAPG (capping actin protein, gelsolin like)
- CAPN10 (calpain 10)
- CASP1 (caspase 1)
- CCL5 (C-C motif chemokine ligand 5)
- COLGALT2 (collagen beta(1-O)galactosyltransferase 2)
- COPZ1 (coat protein complex I subunit zeta 1)
- COX7C (cytochrome c oxidase subunit 7C)
- CRYGB (crystallin gamma B)
- CYP51A1 (cytochrome P450 family 51 subfamily A member 1)
- DKFZP434A062 (uncharacterized LOC26102)
- DMWD (DM1 locus, WD repeat containing)
- DNAJB4 (DnaJ heat shock protein family (Hsp40) member B4)
- DPF2 (double PHD fingers 2)
- DTNA (dystrobrevin alpha)
- ECPAS (Ecm29 proteasome adaptor and scaffold)
- EHMT1 (euchromatic histone lysine methyltransferase 1)
- ENDOU (endonuclease, poly(U) specific)
- FAT1 (FAT atypical cadherin 1)
- FGA (fibrinogen alpha chain)
- GABBR1 (gamma-aminobutyric acid type B receptor subunit 1)
- GABPB1 (GA binding protein transcription factor subunit beta 1)
- HDAC6 (histone deacetylase 6)
- HYAL4 (hyaluronidase 4)
- IGF2BP2 (insulin like growth factor 2 mRNA binding protein 2)
- IGHM (immunoglobulin heavy constant mu)
- INO80B (INO80 complex subunit B)
- IQCH (IQ motif containing H)
- ITCH (itchy E3 ubiquitin protein ligase)
- ITGB3BP (integrin subunit beta 3 binding protein)
- KDELR2 (KDEL endoplasmic reticulum protein retention receptor 2)
- KLHL26 (kelch like family member 26)
- KLHL9 (kelch like family member 9)
- LAMA2 (laminin subunit alpha 2)
- LDLRAP1 (low density lipoprotein receptor adaptor protein 1)
- LOC100508797
- LOX (lysyl oxidase)
- LRFN4 (leucine rich repeat and fibronectin type III domain containing 4)
- MAB21L1 (mab-21 like 1)
- MTCL1 (microtubule crosslinking factor 1)
- NPAT (nuclear protein, coactivator of histone transcription)
- NPRL3 (NPR3 like, GATOR1 complex subunit)
- NQO2 (N-ribosyldihydronicotinamide:quinone dehydrogenase 2)
- NRSN2 (neurensin 2)
- NRTN (neurturin)
- OCEL1 (occludin/ELL domain containing 1)
- ODAD2 (outer dynein arm docking complex subunit 2)
- OSBPL7 (oxysterol binding protein like 7)
- PMP22 (peripheral myelin protein 22)
- PPID (peptidylprolyl isomerase D)
- PPP1R14B (protein phosphatase 1 regulatory inhibitor subunit 14B)
- PPP2R5D (protein phosphatase 2 regulatory subunit B'delta)
- PTPN13 (protein tyrosine phosphatase non-receptor type 13)
- PTPN21 (protein tyrosine phosphatase non-receptor type 21)
- PTPRJ (protein tyrosine phosphatase receptor type J)
- RAB11FIP2 (RAB11 family interacting protein 2)
- RFC5 (replication factor C subunit 5)
- SLC27A3 (solute carrier family 27 member 3)
- SOS2 (SOS Ras/Rho guanine nucleotide exchange factor 2)
- SOX11 (SRY-box transcription factor 11)
- ST3GAL6 (ST3 beta-galactoside alpha-2,3-sialyltransferase 6)
- TBC1D1 (TBC1 domain family member 1)
- TLE6 (TLE family member 6, subcortical maternal complex member)
- ZNF783 (zinc finger protein 783)
- ZNF787 (zinc finger protein 787)
- ZNF79 (zinc finger protein 79)
- ZNHIT2 (zinc finger HIT-type containing 2)
- ZNHIT3 (zinc finger HIT-type containing 3)
- ZNHIT6 (zinc finger HIT-type containing 6)
